Organism: Homo sapiens
Source: Enrichr library L1000 Kinase and GPCR Perturbations
Set type: genes differentially expressed after knockdown, knockout, mutation or overexpression of the named gene
Resource: https://clue.io/

Up-regulated or higher (300):
GPR25, NDUFAF7, ZNF749, DRICH1, SOX30, CABP2, KCNJ4, LIMK1, CADM1, PKNOX1, GRIK5, TRBV10-2, ESRRA, ITGB4, PHF3, DNM1, DCAF4, SYCP1, CYP2U1, DST, SNU13, ULBP1, ARMCX4, RPGRIP1, TAF1B,
RREB1, ZC3H7B, ADGRB1, IFNA10, PRDM9, DIAPH2-AS1, HPCAL4, HERPUD1, PRMT2IP, GPR12, GGA2, KNL1, CROCCP3, CPLANE2, PAPPA2, CRX, GRM8, RPL13A, GBX1, SSTR5, ANXA2P3, DKFZP434C153, ENTPD7, BAIAP2L2, GPR37L1,
OR7E24, RPL4, PDGFB, SCIN, ZNF385D, MED14, HYDIN, ETV3, RAB3GAP2, RGS6, SLC22A7, BTN2A3P, CAPN10, TFDP3, MAU2, CDKN2B, CRHR2, MYH7B, FLJ42627, USP53, ACO2, PLA2G2F, NPC1, ZMIZ2, SLC22A13,
CEP43, CEP250, TRIM48, FAH, MROH9, PLA2R1, HRH2, FOXD3, APOO, MYO7B, PRY, DGCR6L, ILF3, NPVF, DCAF13, TCL6, CEACAM21, DRD1, MAGEB3, TRMT44, MUC8, POU3F4, PVT1, CRH, JAK3,
KHDRBS2, SEMA6D, P2RX2, SQSTM1, AFF2, IL1RAPL1, CCDC82, SYT12, NPHP1, USP49, THPO, RASGRF1, CFAP44, THTPA, GLRX3, NEUROD2, NR6A1, TBX10, ZBED4, MAST2, TBR1, GJA9, LINC01565, SYP, MYH15,
HTR7, B3GALT5, DOCK5, PI15, ZNF343, PTCH2, C5AR2, NOS3, TREM1, RPS19, PIWIL2, GARNL3, CCT8L2, NADSYN1, SNX13, F2RL3, OPRD1, LENEP, PHF20L1, EPRS1, REPS1, SYT5, HNF1B, ADAP1, OBSCN,
FRMPD4, KCNK10, HES2, NTSR1, GNL3LP1, PDE1C, SMIM2, RAPGEF1, KHDRBS1, MAP3K20, ZNF33B, DDX28, HKDC1, CTAGE11P, KIF25-AS1, LFNG, RBBP9, STX1A, DENND6B, GFOD1, LONRF3, LY6G6E, ECE2, PCDHGA11, LRRC37BP1,
ASIC2, NTN3, LCOR, LRRC36, DDX43, ZNF234, UGGT2, TREH, KRTAP1-1, CRYGD, ABL2, IGF2-AS, SNW1, CSNK1G1, LOC100130741, HNF4A, SHANK1, SLC5A4, ASB8, ATP2B2, PDPR, RPL13, LAMA1, FOSL1, HTR1E,
CRIP1, IGSF9B, GRIA1, NUDT7, GPR85, XRCC6, CALCR, CSF1, TULP1, CMKLR2, RPL10, MKRN3, MAGEB4, SIGLEC8, DHX34, OSBPL7, KRT38, WRNIP1, POU2F2, RNF40, NPAS2, MRPS18C, SSX7, LINC00472, ADGRV1,
TEX15, BAIAP2, MTRF1L, HNF1A, CD58, FZD7, SBF1, USP9X, FAIM2, TIAM1, HS3ST3B1, RUNX2, ASCL2, FZD9, RNFT1, MTHFD2, PPP4R4, TEX13B, CDKN1A, SFRP5, CLCF1, NCOR2, KIR3DX1, KLF17P1, UNC5C,
NR4A1, RBMXL2, CHD9, EGR4, FOXL1, MYO1E, KIDINS220, LOC100131510, ATP2A2, TNP2, EYA3, FN3K, CDK5R2, RASAL2, PPBPP2, BAZ2B, TMEM63A, CCDC30, OR2H2, ADRB3, FAM106A, LATS1, TBX4, PKIG, SHANK2,
OR7C1, CDK5R1, LOC145678, LINC00474, ASMT, KIAA0408, CNGB1, DRD4, XYLB, GABRB1, GPR6, PPARA, OR1D2, TPT1P8, GART, OPRM1, R3HDM1, CDK13, WNT1, NEUROD6, HRH4, SLC4A7, STRN, RFX3, LOC100507164

Down-regulated or lower (300):
ZNF197, ZNF174, NSUN7, SLC19A1, ARHGAP33, ARHGAP11A, DRD2, TAS2R7, MPIG6B, SFI1, ZNF335, IFT25, ICMT, RPL34, ID2B, DPH2, TIMELESS, MIIP, KMT2D, AOAH, RAB27A, MROH7, SH2B1, HNRNPH1, CR1,
RABL6, ZNF419, CAPN11, ONECUT2, CREBZF, OR7A10, KCNJ8, EFCAB11, PIAS4, RXRB, RPL41, HCFC1, RFPL2, OCLM, APOOL, LYPLA2P1, ENOPH1, CCHCR1, RPS24, RPS12, HAUS5, ACSM1, PIK3R4, LPCAT3, FAM90A1,
TUBG1, ZNRF4, WNT16, MBD3, MIR600HG, MTMR10, ABCC6, CYP3A43, HOXA3, ZNF250, GOLGA2P5, PLD2, RPL23A, DNPH1, NCAPH, HIRIP3, PCDHA2, ZNF205-AS1, BMP4, MED25, PXMP4, FAM76A, APAF1, NIPAL3, ATG3,
RPL19, NELFB, NADK, TUB, ZW10, POLR2A, EEF1G, MKI67, IKZF4, GAPDH, RPL32, DOCK10, RPS4X, IFNA6, TNFSF11, GP2, PKMYT1, RECQL4, FANCA, ZBTB32, STXBP5L, NLRX1, GPT, CCDC102B, GPATCH4,
NUP188, VAV1, G3BP1, ACOX3, CHAF1A, CDC25A, ZSWIM1, PRRG3, CKS1B, TOP3A, PCBP3, IBA57, TRIM46, KANK3, BIRC5, CHRNG, PCSK7, CADM4, RPL37, CHRNA6, TAP2, QPCTL, ETNK2, YME1L1, RPS6,
CDKL5, LBR, NGFR, HADH, DR1, SPTA1, CFL1, RPS10, ZNF471, CENPO, CBX5, RIMS1, PLSCR3, LSM14A, DVL2, CBLL1, QSER1, ZNF671, DNAH2, TNR, E2F1, TOMM70, PIK3C2B, OCEL1, TAFAZZIN,
FFAR3, FAM20B, SLC66A3, FOXRED2, SCN8A, MCF2, NCAPG, INPP5K, NUDT18, RPL39, CDC20, GCFC2, METTL2B, KCNJ5, TRAF2, ZNF384, HSPB1, MFAP3, KCNQ4, ACAP2, DGKE, GEMIN7, DMC1, NLRP1, POLE,
RPL30, ADRA1A, ZNF235, ZNF839, PAX3, MAPK11, PRND, ZNF467, COQ7, EXOSC9, RPSA, RNF2, CHAF1B, FAM182B, DLX4, MTOR, H2AP, GYPB, SLC30A4, ZNF280B, FSTL4, NCLN, EFNA3, RDH5, CHRNB2,
EHMT1, TMCO1, GOLT1B, TRPC7, TMEM222, DCAF1, PLCB2, DOK2, C10orf88, MSH6, TMEM254, DTYMK, GMPPB, POMZP3, LOC100131298, EEF1A1, LPAL2, P2RY1, RPS18, B3GAT3, PLK4, FBXO41, CCNF, TSFM, SNX6,
TRAFD1, HMMR, PPP4R2, SLC25A23, ARMC7, LOC79015, PIK3R2, CGGBP1, RPL27, IL17RC, NDUFA2, INTS5, COL19A1, PBOV1, RECQL, RPS3A, CEP97, ANKRD13C-DT, HTR1F, MAGOH2P, CD300A, EFNA4, DNAJC16, CACTIN, KCNC2,
BCL2, GEMIN4, OR1F1, CTDNEP1, CHRNB4, TCF3, IKZF1, RTEL1, SHH, TNFSF12, ZZEF1, RPS23, S100A6, CPS1-IT1, CERNA1, TRPC3, RPL7A, KIF3A, HIPK3, ONECUT1, CRYBA4, BTD, TNK1, RPS29, CDX4,
COLQ, NR2F6, PSMD2, IMPDH1, SUCLG2, BORCS6, CCND3, C2orf42, CDC40, SEMA7A, IL3, SEMG2, CLDN11, FOXP3, SHMT1, TRAIP, UBA7, SSTR1, ZBTB7A, WRAP53, TRMT9B, DHFR, C22orf46P, CCNB1, RPS13

Gene set: LIMK2 knockdown 96h HT29
